Organism: Homo sapiens
Source: Enrichr library Table Mining of CRISPR Studies
Set type: hits from tables of published CRISPR screens

Genes (22):
- TEX13A (testis expressed 13A)
- FNDC8 (fibronectin type III domain containing 8)
- SLC36A3 (solute carrier family 36 member 3)
- GSG1 (germ cell associated 1)
- TMEM202 (transmembrane protein 202)
- SCP2D1 (SCP2 sterol binding domain containing 1)
- TEX13B (testis expressed 13B)
- FAM221B (family with sequence similarity 221 member B)
- MGAT4D (MGAT4 family member D)
- ANKRD7 (ankyrin repeat domain 7)
- BPIFA3 (BPI fold containing family A member 3)
- HYAL6P (hyaluronidase 6, pseudogene)
- CCT6B (chaperonin containing TCP1 subunit 6B)
- TEX35 (testis expressed 35)
- TMEM270 (transmembrane protein 270)
- TRIM17 (tripartite motif containing 17)
- HMGB4 (high mobility group box 4)
- BANF2 (BANF family member 2)
- USP26 (ubiquitin specific peptidase 26)
- TKTL2 (transketolase like 2)
- MORN3 (MORN repeat containing 3)
- VWA3B (von Willebrand factor A domain containing 3B)

Gene set: Outcomes fertility tests knockout lines, PMC6735960 (Table1)
Study: PMC6735960
